# Rofecoxib-775 mg/kg in Corn Oil-Rat-Kidney-5d

Organism: Rattus norvegicus
Source: Enrichr library DrugMatrix
Set type: genes differentially expressed in rat or human cells and tissues after a compound
Resource: https://ntp.niehs.nih.gov/drugmatrix/

Up-regulated or higher (321):
Folr1, Il33, Fcgr3a, Rack1, Cp, Cnn3, Sfrp2, Trappc13, Stt3b, Ccz1, Ncbp1, Eps8, Laptm4b, Enpep, Osbpl9, Ndufb5, Cdc50a, Nptn, Polr2g, Dpp7, Auh, Marcks, Rps20, Zfand6, Zfp462,
Dnpep, Rpl23, Usp33, Rbp1, Ipo7, Rnf128, Lrp2, Tmed9, Snrpel1, Mdh2, Perp, Son, Sorbs1, Sub1, Chmp5, Plrg1, Mat2b, Ndufb10, Plpbp, Eif3h, Igfbp3, Ndufa3, Gstp1, G3bp2, Rbm39,
Mrps7, Rab5if, Umod, Selenof, Gbe1, Tm9sf2, Mier1, Snx5, Rps5, Pcbp1, Farsb, Psma6, Tyrobp, Park7, Retsat, Sar1b, Cnot10, Cd74, Esd, Kdelr2, Fars2, Ces1c, Prdx1, Msl1, Copz2,
Coq3, Bkgd, Cox14, Sdcbp, Prkar2a, Hibadh, Atp5po, Zfp644, Rps11, Sod1, Ddx27, Slc7a12, Nat8f3, As3mt, Fam180a, Rnf7, Rbbp7, Calm2, Zfx, Tmed7, Nedd8, Akr7a3, Lage3, Spp2, Bsg,
Palm2akap2, RT1-DMb, Klc4, Echdc2, Plpp5, Dync1i2, Uba2, Lypla2, Pgam1, Ankrd13c, Clec4a3, Churc1, Isyna1, Arl8a, Ddx42, Tmem183a, Slc30a9, Tns1, Ppp1r1a, Tpt1, Tmem128, Yipf5, Smtnl2, Atp6ap2, Ibsp,
Gk, Txn1, Calml4, Nme2, Vegfa, Ubl3, Glul, Xylb, Rtl8a, Atp6v1a, Clp1, Use1, Nr1h4, Hao2, Arl8b, Uqcrh, Rexo2, Psmd5, Chchd3, Tmem256, Spp1, Tob2, Dram2, Gabarap, Ndufv2,
Cul3, Ybx3, Phb2, Cib1, Pon2, Gal, Acta2, Dynll1, Itpa, C1qbp, Mtarc2, Fam98a, S100a16, Ndfip1, Ccl6, Tsen34, Itprid2, Khdc4, Tceal8, Ctsh, Trappc2, Ciao2b, Lamtor2, Slc25a30, S100a9,
Dcn, Cxxc5, Il15, Gnpnat1, Maf, Tspan3, Atp6v1f, Arhgap27, Sult1a1, Naxd, Pabir1, LOC103690178, Rps8, Mrpl28, Fcgrt, Rreb1, Ndufb11, Ivns1abp, Gsta2, Gsta3, Snw1, Timm10, Msl2, Ankrd10, Nfe2l2,
Hspe1, Mgp, Selenoh, Ran, Ptcd3, Marchf6, Rbbp6, Tram1, Cnot7, Pgcka1, Ddc, Hnrnpk, Btbd1, Ltap1, Hsbp1, Btf3, Pnrc2, Atp5mf, Aldh6a1, Pttg1ip, Rps19, Col4a5, Lilrb4, LOC100910973, Ak4,
Pdk2, Luc7l2, Arf4, Slc4a4, LOC690109, Mrpl43, Rps10, Pfdn5, Jup, Gpm6a, Rpl35a, Cdc42, Tmed2, Bbs2, Tgoln2, Ovca2, Rps17, Casr, Mxd4, Mecom, Fbxo9, Upb1, Rbis, Dus1l, Fmo5,
Col27a1, Trim28, Psma2, Timm8a1, Acp2, Qki, Cdkn2c, Lmbrd1, Cubn, Vps29, Wls, Rhog, Cr1l, Gclm, Rnls, Pacc1, Tmem11, Jade1, Cltc, Dph3, L3hypdh, Grpel1, Lyplal1, Babam2, Ufsp2,
Sptlc1, Atp5pb, Scnm1, Hnrnpm, Wdr13, Abhd8, Atp6v0b, Rbmx, Hand1, Kmo, HIAT1, Erlin1, Clns1a, Rps6, Aldh3a2, Stk38, Sypl1, Washc3, Unc50, Cisd1, Cd63, Dpp4, Gchfr, Apcs, Apoo,
Adrm1, Ldhal1, Hspa8, Kgd4, Hddc3, Urod, Pcca, Anxa1, Immt, Cltrn, Ephx1, C1galt1c1, Psmd6, Chpt1, Zmynd8, Atp2b1, Lyz2, Golga7, Macroh2a1, Arl2bp, Lrpap1

Down-regulated or lower (279):
Abhd14b, Abhd17c, Acaa1b, Acadl, Acadm, Acads, Acox1, Acsl3, Acsl4, Acsm2, Acy1, Acyp1, Adora3, Agxt2, Ahcy, Akr1a1, Anapc11, Anapc2, Anpep, Anxa5, Araf, Aspa, Atp1b1, Atp5f1a, Atp5f1c,
Atp5f1d, Atp5mc1, Atp5mc2, Atp5mc3, Atp6v0e2, Atp6v1c1, Baat, Banf1, Bckdk, Bex3, Bloc1s2, Bmal1, Bri3, Btg2, C18h18orf32, Canx, Capn15, Cavin3, Ccdc12, Ccdc47, Ccn2, Cdk20, Chd4, Chst10, Clcn1,
Clcnka, Cndp1, Coa5, Comt, Copb2, Cops6, Copz1, Cox7b, Crat, Cryab, Csde1, Csrp1, Cstb, Ctbp1, Ctdsp1, Cuta, Cxcl12, Cyb5a, Cycs, Cyp2e1, Cyp4a8, Dapk1, Dcxr, Ddx1, Decr1,
Defb1, Dek, Depp1, Dio1, Dmgdh, Dohh, Dusp2, Dusp7, Eci3, Eef2, Egf, Eif2s1, Eif3g, Eif4g2, Elovl1, Epb41l5, Epcam, Eps8l2, Espn, Ezh1, Faap24, Fbp1, Fbxw5, Fxyd2, G6pc1,
Gadd45a, Gatm, Gclc, Gdi2, Gfm1, Ggh, Gldc, Glod5, Gpx3, Grhpr, Grn, Gsr, Gstt3, Guk1, H1f0, Haao, Hadh, Hadhb, Herpud1, Hmga2, Hnmt, Hrg, Hspa5, Iah1, Id3,
Idh3g, Igfbp5, Inhbe, Inmt, Isg20l1, Itm2c, Jun, Kcna2, Khk, Pnp, Kti12, Lamp1, Ldhb, Ldhd, Lypla1, Macrod1, Mag, Map2k5, Map4k3, Mbd3, Mcee, Mesd, Mgat3, Mgst1, Mif,
Minpp1, Mlycd, Mmp2, Mrfap1, Mrpl16, Msmo1, Nap1l4, Ndrg1, Ndufa10l1, Ndufa5, Ndufaf8, Nherf1, Nit1, Nlgn2, Nop53, Nptxr, Nudt4, Odc1, Osgin1, Oxa1l, Pah, Papss1, Pbld1, Pccb, Pck1,
Pdzd11, Pecr, Per1, Pgap6, Pgk1, Pgrmc1, Pitpnb, Pkig, Plekha1, Plpp3, Pmp22, Pmvk, Pnpla2, Pnrc1, Popdc2, Ppargc1a, Ppp1ca, Prodh2, Prph, Prxl2b, Psmb3, Psmb7, Psmc4, Psmd13, Pth2r,
PTHR1, Pts, Puf60, Rab17, Rab29, Rarres2, Rbm8a, Ren, Rida, Rin2, Rnf5, Rpl10, Rpl10a, Rpl12, Rpl39, Rps15, S100a1, Samm50, Sars1, Sdhb, Selenbp1, Selenop, Septin2, Septin4, Serf2,
Serp1, Sert1, Sertad1, Sesn1, Shmt2, Slc17a5, Slc22a18, Slc22a2, Slc25a3, Slc27a2, Slc29a3, Slc48a1, Slc66a2, Slc6a18, Smad5, Smpd1, Snx3, Sostdc1, Sparc, Srsf5, Stmp1, Sult1c2a, Dst, Sumo3, Tacr1,
Tagln, Taldo1, Tatdn2, Tceal9, Tcp1, Tent4b, Tff3, Tln1, Tmem127, Tmem50a, Tollip, Tor1aip1, Tpcn1, Tpm4, Tsc22d1, Tst, Tubb4b, Txnip, Uap1l1, Ubqln1, Uso1, Usp2, Vps51, Wbp2, Ybx1,
Ywhag, Zeb1, Zfp36, Zfp36l1
